# HD-specific Set Of Genes (Cluster 10) PMID28499347

Organism: Mus musculus
Source: Enrichr library HDSigDB Mouse 2021
Set type: gene signatures collected for Huntington's disease research
Resource: https://www.hdinhd.org/

Genes (23):
- Dok5 (docking protein 5)
- Thap4 (THAP domain containing 4)
- Cyb5b (cytochrome b5 type B)
- Sorbs3 (sorbin and SH3 domain containing 3)
- Rsph6a (radial spoke head 6 homolog A (Chlamydomonas))
- Tmem203 (transmembrane protein 203)
- Il24 (interleukin 24)
- Cdin1 (CDAN1 interacting nuclease 1)
- Txlna (taxilin alpha)
- Pitpnm3 (PITPNM family member 3)
- Gstk1 (glutathione S-transferase kappa 1)
- Mrps7 (mitchondrial ribosomal protein S7)
- Prss51 (serine protease 51)
- Nos3 (nitric oxide synthase 3, endothelial cell)
- Arhgef39 (Rho guanine nucleotide exchange factor 39)
- Fkbpl (FK506 binding protein-like)
- Fhod1 (formin homology 2 domain containing 1)
- Cnn1 (calponin 1)
- Cby1 (chibby family member 1, beta catenin antagonist)
- Rnd2 (Rho family GTPase 2)
- Acrbp (proacrosin binding protein)
- Fam220a (family with sequence similarity 220, member A)
- Arrb2 (arrestin, beta 2)

Study: PMID:28499347
